Gene list: Alpelisib_SW 1271
Species: Homo sapiens
Database: Harmonizome dataset Tahoe Therapeutics Tahoe 100M Perturbation Atlas
Description: Alpelisib perturbation in SW 1271 cell line (Tahoe Therapeutics)
Set type: drug perturbation
Association: gene-drug perturbation associations by differential expression of gene following drug perturbation
Measurement: gene expression by RNA-seq

Increased expression (100):
PLOD2, FNDC3B, LDHA, SQSTM1, PRKCA, HNRNPA2B1, KCNMA1, DST, SMAD3, SVIL, ITGA2, ANXA2, CD44, ATXN1, HIVEP2, AHNAK, HSP90AB1, HSP90AA1, GAPDH, APLP2, P4HA1, PMEPA1, ZSWIM6, PKM, SH3KBP1,
TRIO, UACA, ENO1, CEMIP2, NT5E, PTK2, MAP1B, AGAP1, LRRFIP1, CALR, TPI1, N4BP2L2, ANXA1, DDX5, INTS6, MYOF, CANX, SEPTIN9, SLC38A2, RUNX1, ABTB2, GLS2, CD55, SPOCK1, MACF1,
FBXL7, PRSS23, BMPR2, MBNL2, DSCAM, ITGA6, AKAP13, PCBP2, FTH1, ANO6, MYH9, ASAP2, SERPINE1, ABR, EMP1, LOC102724023, IRAK2, AKAP9, SERPINE2, ANGPTL4, HSPA8, EZR, WWOX, SPTBN1, FMNL2,
SKIL, CEP250, ITGB1, MTHFD1L, USO1, GBE1, BICD1, ADM, RAI14, PLEC, NFKBIA, FER, UTRN, SCAPER, RAD51B, SYNE2, PPP1R15A, BRD2, IGF2BP2, HLA-A, NAV2, RHOBTB3, FOS, YWHAZ, WSB1

Decreased expression (100):
- TAF1D (TATA-box binding protein associated factor, RNA polymerase I subunit D)
- HSPA5 (heat shock protein family A (Hsp70) member 5)
- TMSB10 (thymosin beta 10)
- GOLGA4 (golgin A4)
- AP3B1 (adaptor related protein complex 3 subunit beta 1)
- TOP2A (DNA topoisomerase II alpha)
- MAPKAP1 (MAPK associated protein 1)
- SEMA4B (semaphorin 4B)
- ELL2 (elongation factor for RNA polymerase II 2)
- RPL4 (ribosomal protein L4)
- TPT1 (tumor protein, translationally-controlled 1)
- SMC5 (structural maintenance of chromosomes 5)
- NDRG1 (N-myc downstream regulated 1)
- DIAPH3 (diaphanous related formin 3)
- ZNF292 (zinc finger protein 292)
- TMEM263 (transmembrane protein 263)
- THSD4 (thrombospondin type 1 domain containing 4)
- ACTG1 (actin gamma 1)
- TM4SF1 (transmembrane 4 L six family member 1)
- NKTR (natural killer cell triggering receptor)
- OSMR (oncostatin M receptor)
- RBM39 (RNA binding motif protein 39)
- CBFA2T2 (CBFA2/RUNX1 partner transcriptional co-repressor 2)
- MCTP1 (multiple C2 and transmembrane domain containing 1)
- RPLP2 (ribosomal protein lateral stalk subunit P2)
- DLG1 (discs large MAGUK scaffold protein 1)
- ABL1 (ABL proto-oncogene 1, non-receptor tyrosine kinase)
- KIAA1958 (KIAA1958)
- TPX2 (TPX2 microtubule nucleation factor)
- RPS6 (ribosomal protein S6)
- USP34 (ubiquitin specific peptidase 34)
- RPL35A (ribosomal protein L35a)
- RPL32 (ribosomal protein L32)
- CSDE1 (cold shock domain containing E1)
- PABPC1 (poly(A) binding protein cytoplasmic 1)
- SGO2 (shugoshin 2)
- ASXL1 (ASXL transcriptional regulator 1)
- NCAPD2 (non-SMC condensin I complex subunit D2)
- RPL37A (ribosomal protein L37a)
- ATM (ATM serine/threonine kinase)
- ANKHD1 (ankyrin repeat and KH domain containing 1)
- GPC6 (glypican 6)
- SEC24A (SEC24 homolog A, COPII component)
- PIAS1 (protein inhibitor of activated STAT 1)
- CEP295 (centrosomal protein 295)
- HNRNPH1 (heterogeneous nuclear ribonucleoprotein H1)
- BCKDHB (branched chain keto acid dehydrogenase E1 subunit beta)
- COG5 (component of oligomeric golgi complex 5)
- NUP214 (nucleoporin 214)
- UBAC2 (UBA domain containing 2)
- TAS2R14 (taste 2 receptor member 14)
- UQCRB (ubiquinol-cytochrome c reductase binding protein)
- PAFAH1B1 (platelet activating factor acetylhydrolase 1b regulatory subunit 1)
- NPM1 (nucleophosmin 1)
- GOLGA3 (golgin A3)
- PSMD5 (proteasome 26S subunit, non-ATPase 5)
- RBM33 (RNA binding motif protein 33)
- ARL6IP1 (ARL6 interacting reticulophagy regulator 1)
- MED13L (mediator complex subunit 13L)
- EXOC6B (exocyst complex component 6B)
- CKAP2 (cytoskeleton associated protein 2)
- NALCN (sodium leak channel, non-selective)
- PPFIA1 (PPFI scaffold protein A1)
- MNAT1 (MNAT1 component of CDK activating kinase)
- ANO10 (anoctamin 10)
- BASP1 (brain abundant membrane attached signal protein 1)
- TRPC4AP (transient receptor potential cation channel subfamily C member 4 associated protein)
- HP1BP3 (heterochromatin protein 1 binding protein 3)
- EEF2 (eukaryotic translation elongation factor 2)
- CD2AP (CD2 associated protein)
- CEP95 (centrosomal protein 95)
- RPS25 (ribosomal protein S25)
- PUM2 (pumilio RNA binding family member 2)
- HMMR (hyaluronan mediated motility receptor)
- PHIP (PHIP subunit of CUL4-Ring ligase complex)
- CAMKMT (calmodulin-lysine N-methyltransferase)
- ERRFI1 (ERBB receptor feedback inhibitor 1)
- NCEH1 (neutral cholesterol ester hydrolase 1)
- CFDP1 (chromatin remodeling protein CFDP1)
- CALU (calumenin)
- RRBP1 (ribosome binding protein 1)
- HELZ (helicase with zinc finger)
- ARF1 (ARF GTPase 1)
- SCAF8 (SR-related CTD associated factor 8)
- RFX7 (regulatory factor X7)
- YBX3 (Y-box binding protein 3)
- TUT4 (terminal uridylyl transferase 4)
- MKI67 (marker of proliferation Ki-67)
- SKIC3 (SKI3 subunit of superkiller complex)
- ARHGAP5 (Rho GTPase activating protein 5)
- KIAA1328 (KIAA1328)
- PHF14 (PHD finger protein 14)
- EIF2S2 (eukaryotic translation initiation factor 2 subunit beta)
- EPS8 (EGFR pathway substrate 8, signaling adaptor)
- COPB1 (coat protein complex I subunit beta 1)
- PCNX4 (pecanex 4)
- HIF1A (hypoxia inducible factor 1 subunit alpha)
- TTK (TTK protein kinase)
- NEMF (nuclear export mediator factor)
- H3-3B (H3.3 histone B)
